# EPHA2 knockdown 96h HA1E

Organism: Homo sapiens
Source: Enrichr library L1000 Kinase and GPCR Perturbations
Set type: genes differentially expressed after knockdown, knockout, mutation or overexpression of the named gene
Resource: https://clue.io/

Up-regulated or higher (300):
ZBTB7A EDRF1 PDE3A NRF1 COX10 TYMS VPS26C CDKN2D RPL23A OR7A17 MTNR1A ZNF839 ZNF276 NCKIPSD SARDH KCNA10 ALX3 KCNJ14 TBX10 ADORA1 VCPIP1 TEX13B SUPT7L SMPD1 CIRSR
ASMTL-AS1 NHERF4 CDK5R1 PPIA ZNF613 PPP1R7 TRAPPC2 MAGEC2 PRKCQ CASP9 SSX5 WNT8B DGKQ RRM1 GJA9 SERPINA3 ISG20L2 CCDC33 EEF1A1 TSSC4 COLQ NRG2 ZNF614 THPO TSPY1
INSL6 PRDM16 PXDN GSTM4 ZNF696 CLN3 ATXN7L1 NEUROG3 CLCN2 MAPK11 MARK2 SMAD9 VIPR2 CDH4 BAG4 MUSK YJU2B SPAG7 GABRA3 HADHB CPT2 TMEM151B TTLL1 ADAM22 TFF1
KLHL12 MCCC1 GFI1B TFIP11 DLX4 TGM5 CCDC25 CDADC1 SLC25A17 NSD3 ADGRE1 HTR6 SNCG OR1F2P FBXO22 WSCD2 NPFF TTC38 PAQR4 SIRT4 ERAP2 CDK5 KLHL29 ZP2 PSG11
MADCAM1 SIGLEC8 TMEM186 MTUS2 EVI5 RPL41 USP16 ADCK2 OR2B6 PCDHB1 ASIC3 CRNKL1 VPS13D ACOT11 DDX19A MAPK8IP1 IMMT KRT38 LIPE WFS1 H2BC11 KRT37 TMEM209 CRACDL PEG10
ICMT ERICH1 DRC11 MCPH1 GPR50 ANP32CP RPS15 ZNF442 CRHR1 PHLPP1 OTOF BCL2 CANT1 ABCF2 GFRA2 DDX28 PIDD1 CROCC SH3TC2 KCNC4 SMARCAL1 FOXL1 PPP2R5B ASIP CFAP43
USP22 NFU1 TLL2 OR2H2 TOE1 MTMR8 CADM4 CEP41 ARHGAP11A ADAM10 EXTL1 ACACB ZKSCAN5 MSH6 PPP2R1B HSDL2 ST3GAL4 TAGLN CAND1 TMEM127 CHRNB3 HCRTR1 TBCD KCTD2 SRGAP3
SRSF1 UCN KCND1 COQ8A RCN2 GRM1 PLEKHA8P1 ZNF639 MTOR PPM1G APOE RPS18 SENP5 KPTN MED9 PCCA AKAP6 ATP2B3 RECQL4 INTS11 NUP160 AQR TP53BP1 MYO7B SMC4
PRKCB KCNIP2 SNX29 BMP15 BCL2L10 SAP130 RUNX2 RNASEL DHDDS ADCYAP1R1 NOL10 CNTN2 GMEB2 LCMT2 SIRPB1 KLHL26 ELP6 GPR45 HDAC6 MC2R SNRNP200 FOXE3 RAC3 MAP4K2 PIK3C3
PROS1 TEX15 ING2 DLGAP1 URB1 HJURP NIPAL3 OR2H1 TRIM3 SYN3 FEN1 ZNF571 RERE ZFTRAF1 CHAF1A NPY2R INPP5K LAMA3 SLC6A2 GABRA6 SLC34A1 POU3F4 MTERF4 RETREG2 ZNF79
UBE3A ZIC4 TRIM68 ADRB1 TMEM80 PGM5 CINP L3MBTL1 RAB11FIP1 COL4A3 TAF6L ATP9B RNF8 RAB40A CHRNA4 CCN2 RHBDL1 ABCA2 PIGQ MIR600HG SIRT3 LFNG BTN2A3P RASL10A VIM
EMC1 PDHA1 KAZN MKRN3 MAP3K13 KIR3DX1 EFR3B GPKOW TBC1D13 RFC5 SCAPER TRPV1 SLC24A1 GRM8 FRAT1 OR3A2 GABRG3 PRKACA FGF23 ZNF510 RPS13 RPAIN SLC25A42 TIMM17A PCDH11X

Down-regulated or lower (300):
A4GALT, ACKR5, ACR, ACTR8, ADAM2, ADCY10, ADM2, AK5, ALDOAP2, ANGPT4, ANXA2P3, APBA1, ARHGEF2, ART1, ASIC4, ATG12, ATP11A, ATP6V0A2, AVPR1B, B4GALT7, BAP1, BAZ2B, BTG4, C10orf95, C19orf73,
C2CD5, C3orf36, C5AR2, C8A, CABP5, CACNB1, CACNG5, CBX8, CCDC144A, CCDC85B, CD44, CDC42EP1, CDH6, CDKN2A, CEP170B, CHM, CHRNA6, CHRNE, CHTOP, CIITA, CLCN1, CLK2, CNTNAP3B, COPA, CPLX2,
CRYGC, CSNK1G1, CT62, CYLC1, CYP1A2, DCAF6, DESI2, DHRS7, DKFZP434A062, DLGAP4, DMWD, DOC2B, DPY19L1P1, DSCAM, DSTYK, DUS2, E2F4, EEF1B2, EFCAB6, EFNA5, EIF4G2, EIF5, ENOX2, ENTPD2, ERC2-IT1,
ERN2, ESR1, ETV6, EVX1, EWSR1, EYA3, FAM120A, FAM153A, FBXO24, FBXO38, FCN2, FKBP15, FOXJ2, FRK, FSTL1, FTCD, GABRR2, GCGR, GDF15, GDF5, GDNF, GGA3, GLP1R, GLRX3, GNAS,
GNB1L, GP6, GPD2, GRIA3, GRK2, GRM6, GSK3A, GSTT4, GTPBP1, GUCY1A2, H4C13, HDGF, HECW1, HIVEP3, HLA-DOA, HMGA1, HMGXB3, HNF1A, HNRNPDL, HOXA3, HOXC13, HOXC5, HPS1, HR, HS3ST3B1,
HSD17B7, HSPB1, IFNA16, IL17RC, IL18BP, IL37, INHBA, INVS, IRGC, IRS4, KALRN, KARS1, KDM8, KIAA1654, KIF25-AS1, KIF26B, KIR2DL1, KIR2DL2, KIR2DS1, KIR2DS5, LARGE1, LBX1, LDHAL6B, LDLR, LGALS13,
LIMD1, LIMK1, LIMS3, LINC00474, LMAN1L, LMX1B, LOC100131532, LOC100507284, LOC257152, LOC80054, LRRC37BP1, MAL, MAST2, MAST4, MAT1A, MATN1, MATN4, MBD5, MC5R, MGAT1, MIA2, MLLT10, MMP27, MPC2, MPST,
MRPL9, MRPS18A, MRTFA, MTNR1B, MVK, MYH14, MYH9, MYL3, MYOF, NCOR2, NF2, NKX2-8, NKX3-1, NOTCH3, NPAP1, NPHP1, NR6A1, NRP1, NSD1, NUDT7, NUP214, ODF1, ONECUT1, OPRD1, OR1F1,
OR7E24, PAK4, PBRM1, PCDHA5, PDLIM7, PDPR, PKD2L1, PLCB1, POU2F2, PPARD, PPP1R2C, PPP2R5D, PPP2R5E, PPP5C, PPRC1, PRDM12, PRO2012, PRODH2, PRRG2, PRSS23, PSMB5, PVT1, RAB32, RASAL2, RCN3,
RDH8, RECQL5, RFPL3S, RGS6, RNF40, RPL10, RPL10A, RPL18, RPL35A, RPS16, RPS25, RPS6, RUFY3, RUNX1, S100A13, SAMD4A, SCARB1, SCTR, SEC24D, SEMA6D, SETDB1, SFRP5, SGCD, SHBG, SHC3,
SIPA1L3, SIRT6, SLC22A14, SLC25A22, SLC5A5, SLC66A1, SLC6A5, SMURF1, SNX13, SOAT2, SORCS3, SPMAP2, SQSTM1, SRC, SSTR1, STAM2, STARD8, STAT2, SUPT5H, TAAR2, TAAR5, TBC1D29P, TBX6, TCF20, TCP11,
TIMP1, TLE1, TNFSF15, TRGV5, TRIO, TRMT44, TXNDC15, TXNRD2, U2AF2, UBA52, UBQLN3, ULBP1, VEZT, WDR77, WDTC1, WIZ, WRNIP1, XIST, XKR8, YIF1B, ZNF358, ZNF384, ZNF446, ZNF75D, ZSCAN12
